Organism: Homo sapiens
Source: Enrichr library LINCS L1000 Chem Pert
Set type: genes differentially expressed after treatment with a drug or compound
Resource: https://clue.io/

Up-regulated or higher (56):
DNAJA1, EIF2AK3, NRCAM, FBN2, IER5, HERPUD1, DNAJB1, ADGRG2, HSPH1, PAPSS2, UGDH, IFI27, TSC22D3, GALC, HSP90AB1, ACKR3, ARMCX3, CDK5RAP3, BAG3, TSPAN13, PPP1R15A, CTH, SLC5A3, MUC4, GATA6,
FOLR1, JMJD6, DNAJB2, HSPA8, NRIP1, CCNG2, DMBT1, RHOB, CDK2AP2, HSPA6, ASNS, HSD17B7, HMGCS1, HSP90B1, DDIT4, DDIT3, SCYL3, TMEM176B, JUN, ATF3, DNAJB9, HSPA5, HSPA1A, CBS, HSPB1,
GPRC5A, MUC5B, AGAP1, VAV3, LDLR, SYNE2

Down-regulated or lower (62):
- FXYD5 (FXYD domain containing ion transport regulator 5)
- SPARC (secreted protein acidic and cysteine rich)
- UBE2L3 (ubiquitin conjugating enzyme E2 L3)
- LGALS1 (galectin 1)
- ATP1B3 (ATPase Na+/K+ transporting subunit beta 3)
- HBB (hemoglobin subunit beta)
- TGFBR3 (transforming growth factor beta receptor 3)
- FHL1 (four and a half LIM domains 1)
- MRPL15 (mitochondrial ribosomal protein L15)
- TF (transferrin)
- CCL2 (C-C motif chemokine ligand 2)
- ACTG2 (actin gamma 2, smooth muscle)
- H4C3 (H4 clustered histone 3)
- HPGD (15-hydroxyprostaglandin dehydrogenase)
- FABP5 (fatty acid binding protein 5)
- FBLN1 (fibulin 1)
- ZFP36L2 (ZFP36 like 2 zinc finger CCCH-type)
- NQO1 (NAD(P)H quinone dehydrogenase 1)
- CD9 (CD9 molecule)
- SOBP (sine oculis binding protein homolog)
- NOP56 (NOP56 ribonucleoprotein)
- TGFBR2 (transforming growth factor beta receptor 2)
- SERPINB5 (serpin family B member 5)
- AZGP1 (alpha-2-glycoprotein 1, zinc-binding)
- EMP1 (epithelial membrane protein 1)
- GREM1 (gremlin 1, DAN family BMP antagonist)
- ADD3 (adducin 3)
- TSPAN4 (tetraspanin 4)
- LPAR1 (lysophosphatidic acid receptor 1)
- GDF15 (growth differentiation factor 15)
- FCER1A (Fc epsilon receptor Ia)
- VSNL1 (visinin like 1)
- EPCAM (epithelial cell adhesion molecule)
- RFC2 (replication factor C subunit 2)
- MAFF (MAF bZIP transcription factor F)
- FGFR3 (fibroblast growth factor receptor 3)
- PRSS2 (serine protease 2)
- CD59 (CD59 molecule (CD59 blood group))
- TACSTD2 (tumor associated calcium signal transducer 2)
- CLC (Charcot-Leyden crystal galectin)
- MDK (midkine)
- AKIRIN1 (akirin 1)
- SPP1 (secreted phosphoprotein 1)
- PRSS3 (serine protease 3)
- HES1 (hes family bHLH transcription factor 1)
- CDC25A (cell division cycle 25A)
- CD36 (CD36 molecule (CD36 blood group))
- VCAN (versican)
- MYLK (myosin light chain kinase)
- BAZ1A (bromodomain adjacent to zinc finger domain 1A)
- ADIRF (adipogenesis regulatory factor)
- IGFBP6 (insulin like growth factor binding protein 6)
- KRT15 (keratin 15)
- GPX3 (glutathione peroxidase 3)
- IGF2BP3 (insulin like growth factor 2 mRNA binding protein 3)
- CRIP2 (cysteine rich protein 2)
- TYRP1 (tyrosinase related protein 1)
- UBE2E3 (ubiquitin conjugating enzyme E2 E3)
- IER3 (immediate early response 3)
- SFRP1 (secreted frizzled related protein 1)
- ANXA3 (annexin A3)
- ID1 (inhibitor of DNA binding 1)

Gene list: LJP005 SKBR3 3H-geldanamycin-10
